Organism: Homo sapiens
Source: Enrichr library RummaGEO DrugPerturbations 2025 (part 2 of 2)
Set type: genes differentially expressed after treatment with a drug or compound
Resource: https://rummageo.com/

Down-regulated or lower, continued:
ADAMTS18, ADAMTS2, ADAMTS4, ADAMTS9, ADAMTSL1, ADAP2, ADAT1, ADCY4, ADGRA3, ADGRF5, ADGRG1, ADGRL2, ADHFE1, ADM, ADNP, ADORA2A, ADPRHL1, ADRA1D, ADRB2, AFAP1L1, AFF3, AGAP4, AGAP9, AGO2, AGPAT5,
AHR, AHRR, AIF1L, AJAP1, AK5, AKAP12, AKIRIN2, AKR7A2, ALDH1A1, ALDH2, ALDH3A1, ALDH7A1, ALPK3, AMOTL1, AMOTL2, ANGPT2, ANGPTL2, ANK1, ANKRD13A, ANKRD18B, ANKRD33, ANKRD33B, ANKRD65, ANO1, ANO2,
AOX1, AP1S2, AP3M2, APBA1, APBA2, APBB1, APCDD1, APEX1, APH1B, APLN, APOL1, APOL3, APOL6, APP, APPL2, AREG, ARFGEF3, ARGLU1, ARHGAP17, ARHGAP27, ARHGAP28, ARHGAP31, ARHGAP33, ARHGAP4, ARHGAP44,
ARHGAP45, ARHGEF15, ARHGEF17, ARHGEF2, ARHGEF6, ARID5B, ARL10, ARL4A, ARMCX2, ARMCX6, ARMH4, ARRB1, ARRB2, ARSI, ASIC2, ASRGL1, ATL1, ATP2B1, ATP2B4, ATP8A1, ATP8B4, ATP9A, ATPAF2, AUTS2, B3GNT8,
BAALC, BACE2, BACH2, BAHCC1, BATF3, BCAM, BCL2L14, BCL6B, BEX2, BEX3, BEX4, BID, BIRC5, BLACAT1, BMERB1, BMF, BMX, BRD1, BRD2, BRD3, BRSK1, BTG1, BTG2, C11orf68, C12orf75,
C14orf132, C14orf39, C17orf78, C1orf115, C1orf54, C1QTNF5, C1QTNF6, C20orf204, C2CD2, C3orf70, CA3, CA4, CA8, CAB39L, CABLES2, CACHD1, CACNB3, CALCRL, CAMK1G, CAMK2D, CAMK2G, CAMKK2, CAMLG, CAPN2, CAPN5,
CARD16, CARD8, CASC3, CASP1, CASP10, CASP4, CASP9, CASZ1, CAV1, CAVIN2, CAVIN3, CBX1, CBX2, CCDC102B, CCDC106, CCDC112, CCDC149, CCDC178, CCDC188, CCDC3, CCDC69, CCDC71L, CCDC88C, CCDC92, CCL14,
CCM2L, CCNB2, CCND2, CCNJ, CCRL2, CCZ1B, CD109, CD34, CD4, CD40, CD44, CD82, CD9, CD93, CDC25B, CDCA5, CDCP1, CDH13, CDH5, CDIN1, CDIP1, CDK11A, CDK19, CDK2AP1, CEACAM21,
CENPH, CERK, CETN2, CETP, CFDP1, CGNL1, CHD3, CHKA, CHN1, CHRM2, CHST1, CHST15, CHST2, CIDEA, CITED2, CKB, CLCF1, CLDN11, CLDN4, CLDN5, CLDN7, CLEC14A, CLEC1A, CLEC1B, CLIP2,
CLIP3, CLMP, CLSTN1, CLSTN3, CLU, CMIP, CMPK2, CNIH2, CNKSR3, CNRIP1, CNTLN, COL12A1, COL15A1, COL17A1, COL18A1, COL24A1, COL27A1, COL5A3, COL6A1, COL6A2, COL6A3, COL7A1, COL9A2, COL9A3, COLEC12,
COLGALT2, COMMD7, CORIN, CORO2B, COTL1, CPA4, CPE, CPEB2, CPNE1, CPNE5, CPT1C, CPXM1, CRABP2, CRACD, CRACDL, CRADD, CREG2, CRH, CRISPLD2, CRTAC1, CRTC3, CRYBG1, CRYL1, CSF2RB, CSGALNACT1,
CSPG4, CSRNP2, CST1, CTDSP2, CTNNAL1, CTNNBIP1, CTSB, CTSF, CTSS, CTTNBP2, CTXN1, CUL9, CXCL2, CXCR4, CXXC5, CYB561, CYB5A, CYFIP1, CYFIP2, CYGB, CYP1A1, CYP1B1, CYP26A1, CYP27A1, CYP39A1,
CYTL1, CYYR1, DAB2IP, DACH1, DAXX, DBNDD2, DCC, DCHS1, DCLK2, DDO, DDR2, DECR1, DENND11, DENND2B, DENND3, DEPP1, DES, DGKD, DGLUCY, DHCR24, DHDDS, DIP2C, DIPK1B, DIPK2B, DIRAS1,
DIRAS3, DISC1, DISP1, DKK2, DKK3, DLGAP4, DLL1, DLL4, DNALI1, DNPEP, DOCK9, DOK6, DOT1L, DPF3, DPY30, DRAM1, DRD1, DSCAM, DTNA, DTX4, DUSP10, DUSP14, DUSP4, DUSP5, DUSP6,
DVL2, DYNC1I2, DYNC2H1, DYNC2I2, DYNLT5, DYRK2, DYRK3, DYSF, DZIP1, DZIP1L, E2F1, EBPL, ECI2, ECM1, EDNRA, EEF1E1, EEF2K, EFCC1, EFHC2, EFHD2, EFNA1, EFS, EGFL7, EGFR, EHD3,
ELAPOR2, ELFN1, ELFN2, ELMO1, EMCN, EMILIN2, EML1, EMP1, EMP2, ENO2, ENPP1, ENPP2, ENTPD1, EPAS1, EPB41L5, EPHA4, EPHB4, EPHX4, ERAP1, ERC1, ERCC6L, EREG, ERFE, ERG, ERV3-1,
ESAM, ESM1, ETDA, ETV1, ETV4, EVA1A, EXOC2, EXOC3L1, EXOC3L2, EXOC6, EXT1, EYA2, EYA4, F11R, F8A1, FABP4, FABP5, FADS2, FAM107A, FAM110D, FAM124A, FAM124B, FAM131B, FAM13A, FAM162B,
FAM167B, FAM169A, FAM171A2, FAM180A, FAM20C, FAM241A, FAM78A, FAM89A, FANCA, FAXDC2, FBXL7, FBXO39, FBXW8, FCGRT, FCHSD2, FDFT1, FGD5, FGF5, FGFR1, FILIP1, FLCN, FLG, FLRT3, FLT1, FLT4,
FMN1, FMN2, FMNL3, FMOD, FN3K, FOLH1, FOSL1, FOXD1, FOXF1, FOXF2, FOXK1, FOXL1, FOXM1, FOXP1, FOXP2, FOXRED2, FRAS1, FRAT2, FRMD3, FRMD4B, FRY, FST, FYN, FZD1, FZD7,
G0S2, GAA, GAB2, GABBR1, GABRB1, GALNT18, GALNT6, GASK1B, GATA2, GBP2, GBP4, GBX2, GCNT2, GDF3, GDF5, GDPD5, GFOD2, GFPT2, GHR, GID4, GIMAP1, GIMAP1-GIMAP5, GIMAP2, GIMAP4, GIMAP5,
GIMAP6, GIMAP7, GIMAP8, GIPC2, GIPC3, GJA4, GJA5, GJD3, GLCCI1, GLI3, GLIS1, GLUL, GMFG, GMNN, GNA14, GNE, GNG2, GNGT2, GNL2, GNS, GPAT3, GPC1, GPC6, GPIHBP1, GPM6B,
GPR146, GPR160, GPR161, GPR162, GPR176, GPR37, GPR85, GPRIN1, GPRIN3, GPSM1, GPX3, GRB10, GREM1, GREM2, GRIA1, GRIK4, GRK5, GSDMD, GSE1, GSTO2, GSTT2, GTF3A, H1-0, H2AZ1, H3C7,
H6PD, HADH, HAS2, HCFC1R1, HCLS1, HDAC1, HDAC5, HEBP1, HEBP2, HECW1, HECW2, HELZ2, HERC6, HES4, HEY1, HEYL, HID1, HIF1A, HILPDA, HIP1, HIPK2, HIVEP3, HLA-B, HLA-DRB1, HLA-E,
HLX, HMG20B, HMGA1, HMGB3, HMGCS1, HMOX1, HOMER2, HOMER3, HOPX, HOXA10, HOXA11, HOXA3, HOXA5, HOXA6, HOXA7, HOXA9, HOXB2, HOXB3, HOXB4, HOXB5, HOXB6, HOXB7, HOXB8, HPCAL1, HPN,
HPS3, HS1BP3, HS3ST3A1, HS3ST3B1, HSD3B7, HSPA12A, HSPB6, HSPG2, HTRA1, HTRA3, ICA1, ICAM2, ID1, ID2, ID3, IFI27, IFT122, IFT57, IGFBP2, IGFBP4, IGSF10, IL15RA, IL17D, IL18R1, IL1RAPL1,
IL32, IL33, IL33R, IL3RA, IL6R, IL7R, IMMT, ING4, INHBA, INHBB, INKA1, INKA2, INPP1, INPP5D, INSC, INSR, IQSEC3, IRAK2, IRF1, IRS1, IRX2, ITGA10, ITGA5, ITGA6, ITGA8,
ITGB1BP1, ITPKA, ITPKB, ITPR3, ITPRID2, JAG2, JAK1, JAKMIP2, JAM2, JCAD, JRK, KALRN, KANK3, KAT7, KAZN, KCNF1, KCNG1, KCNH8, KCNJ2, KCNJ8, KCNMA1, KCNN2, KCNN3, KCNN4, KCNS3,
KCNU1, KCTD3, KDM2B, KDM6B, KDR, KIAA0040, KIAA1614, KIF13A, KIF17, KIF19, KIF21B, KIF24, KIF26A, KIF2C, KIF4A, KITLG, KLF11, KLHDC8B, KLHL29, KLHL3, KLHL6, KLRG1, KRABD2, KRT80, KSR2,
KXD1, L3MBTL3, LAMA4, LAMB3, LAMC1, LAPTM5, LARP6, LAYN, LCP2, LDB2, LEPROT, LGALS3, LGALS9, LHFPL6, LHX6, LIAT1, LIMCH1, LIMD1, LIN7A, LMNB1, LMO2, LMO4, LMTK1, LOXL2, LPAR1,
LPAR6, LPIN2, LRATD1, LRCH1, LRCH2, LRFN5, LRMDA, LRRC1, LRRC17, LRRC20, LRRC32, LRRC37A3, LRRC70, LRRC8C, LRRN1, LRRTM2, LSAMP, LSP1, LTBP1, LTBP4, LXN, LY6K, LY75-CD302, LYPD6, LYVE1,
LZTS1, LZTS2, MACROH2A2, MAF, MAGEH1, MALL, MAMDC2, MAML3, MAN1A1, MAN1C1, MAP2K3, MAP2K6, MAP3K12, MAP3K20, MAP3K5, MAP3K9, MAP4K2, MAP4K4, MAPK8IP1, MARCKSL1, MAST4, MATN3, MCAM, MCF2L, MCHR1,
MCOLN2, MCTP1, MDK, MEAF6, MEAK7, MED12, MED13L, MED28, MEF2C, MEIS1, MEIS2, MEOX2, MERTK, METAP1, METAP2, METTL27, METTL9, MEX3A, MEX3D, MFGE8, MFHAS1, MFNG, MGAT4A, MGP, MID1IP1,
MINDY4, MIPEP, MKNK2, MLPH, MMAB, MMD, MMP1, MMP10, MMRN1, MMRN2, MOB3C, MON1B, MOXD1, MPP3, MPZL2, MRAP2, MRC1, MRFAP1L1, MRGBP, MRGPRF, MRPL48, MRPS6, MRTFB, MSANTD3, MTCL2,
MTCL3, MTIF3, MTMR10, MTMR4, MTSS1, MTSS2, MTUS1, MUSK, MXRA5, MXRA8, MYCBP2, MYCN, MYF6, MYL6B, MYLIP, MYLK, MYO10, MYO1D, MYO5C, MYOF, MYRIP, MYZAP, N4BP3, NAB2, NACAD,
NAE1, NALF1, NAMPT, NANOS3, NAPRT, NARS2, NASP, NAV3, NBPF10, NBPF15, NBPF26, NCAM1, NCK2, NCKAP5, NCOA3, NDN, NDNF, NDRG1, NDRG4, NDUFA6, NEK3, NELFCD, NEO1, NETO2, NEURL1B,
NFATC2, NFIL3, NFKBIA, NFYA, NHERF2, NHSL2, NIBAN1, NINL, NIPAL3, NKX6-1, NLGN4Y, NLRC3, NLRP1, NME7, NMNAT2, NMRAL1, NMT2, NNAT, NNT, NOSTRIN, NOTCH1, NOTCH2NLR, NOTCH3, NOTCH4, NOVA2,
NPBWR1, NPIPA5, NPR1, NPRL3, NPY2R, NR1D1, NR1D2, NR2F2, NR3C2, NR4A1, NR5A2, NRARP, NRG1, NRGN, NRK, NRN1, NRROS, NSD2, NSMCE4A, NSUN7, NT5E, NTAN1, NTF3, NTNG2, NTSR1,
NUAK2, NUCB1, NUDT10, NUDT3, NUDT4B, NUP210, NXN, OAF, OGT, OLFM2, OLFML2B, OR4D1, ORAI2, OSBP2, OSBPL5, OSR1, OTUD3, OXER1, P2RX4, P2RY1, P2RY2, PABPN1, PAG1, PALD1, PALM,
PALMD, PAMR1, PAQR5, PAQR8, PARD6G, PARP10, PATL1, PATZ1, PAX9, PBX2, PCDH1, PCDH12, PCDH18, PCDH7, PCDHGA10, PCDHGA11, PCDHGA6, PCDHGA9, PCDHGB1, PCDHGB5, PCDHGB7, PCDHGC3, PCDHGC5, PCED1A, PCID2,
PCOLCE, PDE2A, PDE3A, PDE3B, PDE4B, PDE5A, PDE7A, PDE9A, PDGFRB, PDK3, PDP2, PDPK1, PDPR, PDZD2, PDZRN3, PECAM1, PEG3, PEX6, PFKFB3, PFKFB4, PFN2, PGAP4, PGF, PHC1, PHC2,
PHEX, PHF2, PHGDH, PHLDA1, PHLPP1, PIGY, PIK3C2B, PIK3CG, PIK3R3, PIM3, PIMREG, PIP5KL1, PIR, PITPNC1, PITPNM3, PKD1L1, PKIG, PKN1, PKN3, PKP1, PKP4, PLA2G4C, PLAU, PLAUR, PLCB1,
PLCB4, PLCD1, PLCG1, PLCG2, PLCH2, PLEKHA4, PLEKHA6, PLEKHG1, PLEKHG4, PLEKHG4B, PLIN2, PLLP, PLPP3, PLPPR4, PLVAP, PLXNA4, PNPLA3, POLA2, POPDC1, POPDC3, POU2F2, POU3F3, POU4F1, POU5F1B, PPARG,
PPFIBP1, PPM1F, PPP1R15A, PPP1R16B, PPP2R3A, PPY, PRCP, PRDM1, PRDM16, PRDM8, PREX1, PREX2, PRKAG3, PRKAR1B, PRKAR2B, PRKCA, PRKCH, PRKCSH, PRKG1, PROB1, PRR16, PRR29, PRSS12, PRSS3, PRXL2A,
PRXL2B, PSCA, PSG4, PTCHD1, PTCHD4, PTGER2, PTGER4, PTGFR, PTH1R, PTMA, PTN, PTP4A3, PTPRCAP, PTPRD, PTPRE, PTPRM, PTPRN, PTPRN2, PTPRQ, PXDN, PXK, PYCARD, PYGB, PYURF, PZP,
QPRT, RAB13, RAB23, RAB38, RAB3B, RAD54L2, RAI1, RAI14, RALB, RALGAPA2, RALGDS, RAMP2, RAP1GAP2, RAPGEF1, RAPGEF2, RAPGEF3, RAPGEF4, RAPGEF5, RASA3, RASA4, RASAL3, RASGRF2, RASGRP3, RASIP1, RASL10B,
RASSF2, RASSF3, RAVER2, RBBP9, RBFOX2, RBM24, RBM5, RBMX, RBP4, RCAN1, RCAN3, RCBTB1, RCN1, RCOR2, RCSD1, REC8, REEP2, RELB, RELL1, RELN, RENBP, REPIN1, REPS1, RFLNB, RFTN2,
RFX8, RGL2, RGMA, RGMB, RGS12, RGS3, RGS5, RGS7BP, RHOB, RHOJ, RHOU, RHPN1, RIN3, RITA1, RNASE1, RNASE3, RNF114, RNF115, RNF128, RNF138, RNF144A, RNF144B, RNF145, RNF152, RNF166,
RNF182, RNF212B, ROBO1, ROBO2, ROBO4, RORA, RPH3AL, RTL5, RTN4, RUNX1T1, RUNX2, RUNX3, RXRA, S100A13, S100A4, S100A6, S1PR1, S1PR4, SAE1, SALL2, SAMD14, SAMD4A, SAMD4B, SAMD5, SAP30L,
SASH1, SAT2, SATB1, SATB2, SBSN, SCARA3, SCARF1, SCCPDH, SCG3, SCGB3A1, SCHIP1, SCN1B, SCN5A, SCN8A, SCUBE3, SDC1, SDC2, SECISBP2, SELE, SELENOP, SELENOW, SEMA3A, SEMA3F, SEMA3G, SEMA5A,
SEMA6A, SEMA6B, SEMA6C, SEMA6D, SEMA7A, SEPTIN5, SERPINB6, SERPINB7, SERPINB9, SETBP1, SFMBT2, SFRP1, SFRP2, SGIP1, SH2B3, SH2D3C, SH2D5, SH3BP2, SH3BP5, SH3RF3, SH3TC2, SHANK1, SHANK2, SHANK3, SHC2,
SHE, SHISA3, SHKBP1, SHROOM2, SHROOM3, SHROOM4, SIK2, SIN3A, SIPA1L2, SIX1, SIX4, SKAP2, SLAIN1, SLC12A6, SLC12A7, SLC13A4, SLC14A1, SLC16A14, SLC18B1, SLC1A1, SLC1A4, SLC22A17, SLC26A11, SLC29A4, SLC2A3,
SLC35E2B, SLC38A1, SLC38A6, SLC39A4, SLC44A2, SLC45A4, SLC4A8, SLC5A4, SLC6A15, SLC8A1, SLC9A9, SLCO1C1, SLCO2A1, SLFN13, SLFN5, SLITRK2, SLITRK5, SMAD3, SMARCC2, SMARCE1, SMG7, SMOC1, SMOX, SMPDL3A, SNAI2,
SNAP25, SNCAIP, SNN, SNRK, SNRPA1, SNRPN, SNTB1, SNX9, SOAT2, SOBP, SOCS2, SOCS3, SOD3, SORD, SOX11, SOX18, SOX7, SOX9, SPARCL1, SPATA13, SPATC1L, SPATS1, SPATS2L, SPG21, SPINK5,
SPNS1, SPNS2, SPOCD1, SPON2, SPRED2, SPRY2, SPRY4, SPTA1, SPTBN2, SPTBN5, SPTLC2, SRGAP1, SRGAP2, SRL, SSBP2, SSBP3, SSTR1, ST13, ST6GAL1, ST6GALNAC3, ST6GALNAC6, ST8SIA4, STAB1, STARD8, STARD9,
STAT5A, STC1, STEAP1, STEAP1B, STEAP2, STEAP3, STK32B, STK39, STMN1, STMN3, STN1, STX3, STYK1, SULF2, SULT1C4, SUN1, SV2A, SVIL, SYNE3, SYNGAP1, SYNJ2, SYNM, SYPL2, SYT1, SYT12,
SYT16, SYTL2, TACC2, TACSTD2, TAF1, TAL1, TAMALIN, TBC1D1, TBC1D14, TBC1D30, TBC1D8, TBC1D9, TBKBP1, TBX1, TBX2, TBX3, TBX4, TBX5, TBXAS1, TCEAL9, TCF21, TCF7, TCF7L1, TCF7L2, TCIM,
TDRD10, TEAD2, TEF, TENM3, TENM4, TESC, TESK2, TEX54, TGIF2, THEMIS2, THRA, THSD1, THSD7A, TIE1, TIMP2, TIMP3, TIPE1, TJP2, TLL1, TM4SF1, TM4SF18, TMC6, TMC7, TMCC3, TMEFF2,
TMEM108, TMEM132B, TMEM158, TMEM163, TMEM200C, TMEM255B, TMEM26, TMEM273, TMEM35A, TMEM88, TMSB15B, TNFAIP2, TNFRSF10C, TNFRSF11A, TNFRSF14, TNFRSF19, TNFRSF1B, TNFRSF25, TNFRSF6B, TNFSF10, TNFSF11, TNNC1, TNRC6A, TOP1, TOX,
TOX2, TP53BP1, TP53I11, TP53INP2, TPGS1, TRAF1, TRERF1, TRHDE, TRIB1, TRIM25, TRIOBP, TRNP1, TRPA1, TRPC3, TRPC6, TRRAP, TRUB2, TSC22D1, TSHZ3, TSLIG1, TSPAN11, TSPAN12, TSPAN15, TSPAN18, TSPAN7,
TSSK2, TTC23L, TTC28, TTC29, TTC32, TTLL10, TTLL11, TUB, TULP3, TUNAR, TUSC3, TUT7, UACA, UAP1L1, UBE2E3, UBE2R2, UBE2T, UBR5, UBXN11, UCP2, UNC5D, UPP1, UQCC3, USHBP1, USP13,
USP3, UST, VAMP5, VASH1, VASH2, VAT1L, VEGFC, VEZF1, VPS37B, VPS8, VSIG10, VSTM4, VWCE, VWF, WASF2, WBP4, WDFY2, WDFY4, WDR19, WDR27, WDR62, WDR70, WDR91, WFS1, WLS,
WNT5A, WNT5B, WSB1, WSCD1, WWC1, XPO7, XRRA1, XYLT1, YAP1, YDJC, YPEL2, YWHAE, ZBED1, ZBTB46, ZC3H10, ZCCHC14, ZCCHC2, ZCCHC24, ZEB2, ZFP36L2, ZFP37, ZFTA, ZFYVE9, ZMAT1, ZMIZ1,
ZNF117, ZNF217, ZNF3, ZNF358, ZNF366, ZNF385D, ZNF395, ZNF438, ZNF467, ZNF469, ZNF496, ZNF511, ZNF512, ZNF521, ZNF532, ZNF608, ZNF618, ZNF664, ZNF697, ZNF704, ZNF71, ZNF804A, ZNF821, ZNRF1, ZSCAN2,
ZSWIM5, ZSWIM9

Set: GSE233679 5 V 3 NICOTINAMIDE HUMAN
Study: GSE233679
